Organism: Homo sapiens
Source: Enrichr library LINCS L1000 Chem Pert
Set type: genes differentially expressed after treatment with a drug or compound
Resource: https://clue.io/

Up-regulated or higher (111):
- AASS (aminoadipate-semialdehyde synthase)
- ABCA4 (ATP binding cassette subfamily A member 4)
- ACOT9 (acyl-CoA thioesterase 9)
- ADH5 (alcohol dehydrogenase 5 (class III), chi polypeptide)
- AICDA (activation induced cytidine deaminase)
- AKR1C1 (aldo-keto reductase family 1 member C1)
- AKT1 (AKT serine/threonine kinase 1)
- ALDH3A2 (aldehyde dehydrogenase 3 family member A2)
- APC (APC regulator of Wnt signaling pathway)
- APC2 (APC regulator of Wnt signaling pathway 2)
- APEH (acylaminoacyl-peptide hydrolase)
- APOC1 (apolipoprotein C1)
- ARHGAP19 (Rho GTPase activating protein 19)
- ARHGAP22 (Rho GTPase activating protein 22)
- ARHGAP35 (Rho GTPase activating protein 35)
- ARHGEF3 (Rho guanine nucleotide exchange factor 3)
- ASCL1 (achaete-scute family bHLH transcription factor 1)
- ASCL3 (achaete-scute family bHLH transcription factor 3)
- ASMT (acetylserotonin O-methyltransferase)
- ATP2C1 (ATPase secretory pathway Ca2+ transporting 1)
- BIRC2 (baculoviral IAP repeat containing 2)
- BMAL1 (basic helix-loop-helix ARNT like 1)
- BRAP (BRCA1 associated protein)
- BTBD3 (BTB domain containing 3)
- C19orf53 (chromosome 19 open reading frame 53)
- CASP10 (caspase 10)
- CCDC144A (coiled-coil domain containing 144A)
- CCDC81 (coiled-coil domain containing 81)
- CCNB2 (cyclin B2)
- CD300A (CD300a molecule)
- CD44 (CD44 molecule (IN blood group))
- CD53 (CD53 molecule)
- CDKN2D (cyclin dependent kinase inhibitor 2D)
- CEP76 (centrosomal protein 76)
- CHD3 (chromodomain helicase DNA binding protein 3)
- CLCNKB (chloride voltage-gated channel Kb)
- COLGALT2 (collagen beta(1-O)galactosyltransferase 2)
- CPD (carboxypeptidase D)
- CREB1 (cAMP responsive element binding protein 1)
- CREBL2 (cAMP responsive element binding protein like 2)
- CYP2E1 (cytochrome P450 family 2 subfamily E member 1)
- CYP3A43 (cytochrome P450 family 3 subfamily A member 43)
- DHX9 (DExH-box helicase 9)
- DPYSL4 (dihydropyrimidinase like 4)
- DSP (desmoplakin)
- ELK4 (ETS transcription factor ELK4)
- ERAL1 (Era like 12S mitochondrial rRNA chaperone 1)
- ETF1 (eukaryotic translation termination factor 1)
- ETS1 (ETS proto-oncogene 1, transcription factor)
- EZH2 (enhancer of zeste 2 polycomb repressive complex 2 subunit)
- FGA (fibrinogen alpha chain)
- FLJ42627 (uncharacterized LOC645644)
- GADD45B (growth arrest and DNA damage inducible beta)
- GHR (growth hormone receptor)
- GNG5 (G protein subunit gamma 5)
- GNL2 (G protein nucleolar 2)
- GPATCH1 (G-patch domain containing 1)
- GRN (granulin precursor)
- GSG1 (germ cell associated 1)
- GTF2H3 (general transcription factor IIH subunit 3)
- H2BC8 (H2B clustered histone 8)
- HBS1L (HBS1 like translational GTPase)
- HDGFL3 (HDGF like 3)
- HLA-DRA (major histocompatibility complex, class II, DR alpha)
- HLF (HLF transcription factor, PAR bZIP family member)
- HOMER2 (homer scaffold protein 2)
- HS3ST3A1 (heparan sulfate-glucosamine 3-sulfotransferase 3A1)
- HTRA1 (HtrA serine peptidase 1)
- ID4 (inhibitor of DNA binding 4)
- IFT122 (intraflagellar transport 122)
- IGFBP1 (insulin like growth factor binding protein 1)
- IGFBP2 (insulin like growth factor binding protein 2)
- IGHM (immunoglobulin heavy constant mu)
- ISYNA1 (inositol-3-phosphate synthase 1)
- KCNJ12 (potassium inwardly rectifying channel subfamily J member 12)
- KCTD12 (potassium channel tetramerization domain containing 12)
- KIR2DS5 (killer cell immunoglobulin like receptor, two Ig domains and short cytoplasmic tail 5)
- KLHL21 (kelch like family member 21)
- KNG1 (kininogen 1)
- LIMS1 (LIM zinc finger domain containing 1)
- MSX1 (msh homeobox 1)
- NKAPD1 (NKAP domain containing 1)
- NPEPL1 (aminopeptidase like 1)
- NPHP4 (nephrocystin 4)
- NQO2 (N-ribosyldihydronicotinamide:quinone dehydrogenase 2)
- NRG1 (neuregulin 1)
- PAX4 (paired box 4)
- PAX8 (paired box 8)
- PDGFRA (platelet derived growth factor receptor alpha)
- PHKA1 (phosphorylase kinase regulatory subunit alpha 1)
- PIGF (phosphatidylinositol glycan anchor biosynthesis class F)
- PLCE1 (phospholipase C epsilon 1)
- PLS1 (plastin 1)
- PSMB8 (proteasome 20S subunit beta 8)
- PTN (pleiotrophin)
- REEP4 (receptor accessory protein 4)
- RFX5 (regulatory factor X5)
- RPA1 (replication protein A1)
- RREB1 (ras responsive element binding protein 1)
- SIRT3 (sirtuin 3)
- SLC38A7 (solute carrier family 38 member 7)
- SRC (SRC proto-oncogene, non-receptor tyrosine kinase)
- STAMBP (STAM binding protein)
- TANK (TRAF family member associated NFKB activator)
- TCP11L1 (t-complex 11 like 1)
- TLCD3A (TLC domain containing 3A)
- TWF2 (twinfilin actin binding protein 2)
- UBR7 (ubiquitin protein ligase E3 component n-recognin 7)
- WASHC3 (WASH complex subunit 3)
- XK (X-linked Kx blood group antigen, Kell and VPS13A binding protein)
- ZC3H7B (zinc finger CCCH-type containing 7B)

Down-regulated or lower (29):
- ACAA2 (acetyl-CoA acyltransferase 2)
- ACSBG1 (acyl-CoA synthetase bubblegum family member 1)
- ADGRL2 (adhesion G protein-coupled receptor L2)
- AGRN (agrin)
- ARHGAP25 (Rho GTPase activating protein 25)
- ATF7IP (activating transcription factor 7 interacting protein)
- AURKA (aurora kinase A)
- BCR (BCR activator of RhoGEF and GTPase)
- CCL18 (C-C motif chemokine ligand 18)
- CHD8 (chromodomain helicase DNA binding protein 8)
- CLDN8 (claudin 8)
- COPZ1 (coat protein complex I subunit zeta 1)
- CRHR2 (corticotropin releasing hormone receptor 2)
- CYLD (CYLD lysine 63 deubiquitinase)
- EDEM3 (ER degradation enhancing alpha-mannosidase like protein 3)
- EIF2S1 (eukaryotic translation initiation factor 2 subunit alpha)
- GINS2 (GINS complex subunit 2)
- GNPDA1 (glucosamine-6-phosphate deaminase 1)
- GOLPH3 (golgi phosphoprotein 3)
- MTCL1 (microtubule crosslinking factor 1)
- MVB12B (multivesicular body subunit 12B)
- ODR4 (odr-4 GPCR localization factor homolog)
- OPRM1 (opioid receptor mu 1)
- ZNF783 (zinc finger protein 783)
- ZNF787 (zinc finger protein 787)
- ZNF79 (zinc finger protein 79)
- ZNHIT2 (zinc finger HIT-type containing 2)
- ZNHIT3 (zinc finger HIT-type containing 3)
- ZNHIT6 (zinc finger HIT-type containing 6)

Gene set: CPC005 HCC515 6H-pac 1-10.0
